Gene list: Crispra-Mediated Kcna1 Decreases Rodent GSE133929 1
Species: Mus musculus
Database: Enrichr library RNAseq Automatic GEO Signatures Mouse
Study: GSE133929
Set type: genes differentially expressed between conditions of a GEO RNA-seq study

Up-regulated or higher (250):
Abcb9, AC182748.3, Acad12, Acp4, Adam15, Aen, Akap8l, Aldh1b1, Aldh1l2, Anapc5, Ankrd40, Ankub1, Ap3b2, Ap3d1, Apc2, Arfgef3, Arhgap31, Arid4a, Armcx5, Atcay, Auts2, Baz2b, Bcorl1, Bet1l, Birc6,
Bpnt1, Brd9, Brwd1, Btbd9, Bzw2, C2cd5, Cabin1, Cacna1e, Cacna2d2, Cadm3, Cald1, Ccnl1, Cd3d, Cd59a, Cdk19, Celf4, Cenpc1, Cer1, Chd3, Chd9, Chka, Ciz1, Cntn2, Cntnap5a, Coa7,
Crtc2, Csf1r, Csmd2, Ctcfl, Ctr9, Cttnbp2, Cygb, Dbf4, Dctn2, Diras1, Disp3, Dkc1, Dmxl2, Dpysl5, Dync1h1, E030030I06Rik, Eef1akmt3, Eif2b5, Eif2s2, Ercc3, Faap100, Fam32a, Fbxw17, Fhip2b, Fkrp,
Ftsj3, Fyco1, Gabbr1, Gap43, Gfod2, Gga2, Git2, Gje1, GM10038, Gm10110, Gm10240, Gm13370, Gm14391, Gm16523, Gm5987, Gm6345, Gm6563, Gm9964, Gon4l, Gp1bb, Gpatch4, Gpi1, Gpn1, Gpr107, Gpr157,
Grn, H2-DMb2, H2-Q6, Hacl1, Hdac4, Hdgfl3, Herc2, Hsp90ab1, Huwe1, Hykk, Il11, Ilf2, Isoc2a, Itfg2, Itgam, Jakmip1, Jmjd8, Kank2, Kcna1, Kctd7, Kdm7a, Kif3b, Lhx4, Lrp6, Lrrn4cl,
Magi2, Man2a2, Map6, Mapk10, Mark4, Mau2, Mdn1, Med25, Med29, Mef2c, Mettl1, Mfap1b, Mrpl12, Mterf3, Mthfd2, Mtrex, Mvp, Myt1l, Ncf2, Ncln, Ndufs1, Nefl, Nfat5, Nktr, Nme7,
Nmt1, Nom1, Nr2c2, Nrdc, Nsa2, Nsun2, Nt5c3b, Ociad1, Onecut2, Pa2g4, Pbx2, Pes1, Pias4, Pla2g4b, Plcxd1, Pnisr, Pnpla3, Polr3gl, Ppp1r11, Ppp2r3c, Ppp2r5e, Prdm10, Prkcz, Prpf38b, Prr12,
Psmc1, Psmd7, Ptges3l, Pwwp3a, Qtgal, Rab24, Rab34, Rad1, Rasgef1a, Rasgrf2, Rbm10, Rbm8a, Rell2, Rnf128, Rpl14, Rpl21-ps15, Rpl28, Rps20, Rrn3, Sfxn2, Sh2b2, Slc25a34, Slc27a4, Slc35f3, Slc39a5,
Slc7a4, Slfn5, Sms-ps, Snw1, Spef1, Spr, Srgap1, Srpk1, Srsf11, St7l, St8sia2, Stap1, Strada, Strbp, Sugp2, Sumo3, Tada2b, Taf2, Tbc1d17, Tbc1d9b, Tdg, Tes, Thap6, Thsd7a, Tmem234,
Tmem50a, Tor1aip1, Tpsg1, Tra2a, Trmt2a, Tsn, Tubgcp6, Ube2v1, Ubr4, Ugdh, Unc13b, Urm1, Usp36, Usp48, Usp9x, Wdfy1, Wdr26, Wdr38, Wipi2, Zc3h15, Zcrb1, Zfhx2, Zfp30, Znrf3, Zpr1

Down-regulated or lower (250):
Dbi, Cst3, Nyap1, Mex3b, Lamtor3, Slc2a12, Chchd2, H2az1, Rpl24, Gabarapl2, Rwdd1, Marcks, Stmn3, Sms, Nampt, Rplp1, Tmem158, Rps18-ps6, Ywhag, Rps21, GM10721, Hnrnpa3, Irf2bpl, Gm17132, Akap5,
Qki, Dcx, Atp5pf, Rpl3, Polr1d, Plaa, Ryk, Ppp1r14b, AW822252, Unc50, Prdx1, Bhlhe41, Dkk3, Smim30, Crmp1, S2bpcox16, Lrrc8b, Akirin1, Hnrnpu, Cdc42, Pfn2, Pcbp1, Mt2, Alkbh5, Gpr27,
Klhl8, Capzb, Tmem258, Dpysl2, Cbx3-ps7, Rpl36a, Lrfn4, Src, Rab1a, Glul, C1d, Efnb3, Ncs1, Cse1l, Pbrm1, GM10717, Sdhc, Ccnd1, Slc7a1, Rsrp1, Rpl34, Gabrb3, Tmsb10, Ndrg4, Zhx1,
Rpl18, Rabac1, Aqp4, mt-Co2, Acsl4, Avl9, Tspan7, Rybp, Pmpcb, Rps24, Tm9sf3, Slc23a2, Pdia3, Nit1, Rnf145, Gm28438, Pkia, Rpl27-ps3, Dynlt1c, Trim32, Tubb3, Cox7c, Zfp410, Pabpn1, Tmsb4x,
Nap1l3, Gm37102, Ndufa12, Arl1, Sbk1, Sf1, Ppia, Klhl23, Fscn1, Fam168b, Ctnnb1, Foxj1, Psap, Prkci, Cox5a, Marcksl1, Gpm6b, Bzw1, Cbfb, Selenok, Scg5, Sumo1, Tmsb10b, Hnrnpk, Gm10401,
Fh1, Pabpc1, Ppp1r2, Rprm, mt-Atp6, Gpm6a, Arpc1a, Sptssa, Ccdc50, Actg1, mt-Nd3, Slc30a4, Rpl7a, Rpl32, Pcdhga8, Rps2-ps10, Id3, Ndufa1, Elp6, Asic2, Rpl39, Rps27a, Tprg1l, Slc9a6, Hpf1,
Snap91, Zcchc14, Ube2d1, Rpl4, Atp6v0c, Unc119b, Syvn1, Sf3b6, AK157302, Atp5mk, Atp5pb, Sh3bgrl, Tfrc, Scd2, Ube2g1, Ndufc2, Eid1, ADSS, Mlc1, Hsd17b7, Adprh, Atf6b, Aacs, Smim26, Atp5f1e,
Ing3, Ube2g2, Rps8, Spin1, Tmf1, 9530068E07Rik, Smim14, Midn, Akt1, Pdhb, Coxfa4, Ndufb3, Ttyh3, Gatd3a, Fabp7, Ckb, Ddx5, Hmgb3, Polr2k, Polr2m, Hnrnpa1, Rpl35, Btg1, Grik5, Maged1,
Gm42669, Glud1, Rps9, Gphn, Dnajb5, Ednrb, Nme2, Ccdc47, Gnaq, Arl2bp, Nus1, Pgam5, Golga7, Cbx3-ps6, Lrrc17, Lhx2, Mta2, Ube2z, Uchl3, Hmgcs1, Lingo1, Srsf1, Socs7, Ndufb6, Igfbp2,
Echdc1, Rps12l1, Arf4, Tusc3, Gng2, Vta1, Lars2, Ormdl2, Ddx6, Arpc5, Txn1, Atp5mc3, Itm2c, Ssbp3, Timm8b, Rps3a1, Cox7c-ps1, Uqcrfs1, Tubb2b, Fam120a, Eif4a1, Rpl17, Mta1, Fyttd1, Fth1
